# Genes Changed In iSPNs Of 3 Mon HdhQ111 Vs HdhQ20 PMID32681824

Organism: Mus musculus
Source: Enrichr library HDSigDB Mouse 2021
Set type: gene signatures collected for Huntington's disease research
Resource: https://www.hdinhd.org/

Genes (57):
- Txndc11 (thioredoxin domain containing 11)
- Gart (phosphoribosylglycinamide formyltransferase)
- Lrfn4 (leucine rich repeat and fibronectin type III domain containing 4)
- Plec (plectin)
- Phf13 (PHD finger protein 13)
- Slc39a14 (solute carrier family 39 (zinc transporter), member 14)
- Klf11 (Kruppel-like transcription factor 11)
- Kcnh1 (potassium voltage-gated channel, subfamily H (eag-related), member 1)
- Phactr2 (phosphatase and actin regulator 2)
- Sema7a (sema domain, immunoglobulin domain (Ig), and GPI membrane anchor, (semaphorin) 7A)
- Nol9 (nucleolar protein 9)
- Cenpt (centromere protein T)
- Banp (BTG3 associated nuclear protein)
- Cflar (CASP8 and FADD-like apoptosis regulator)
- Cpne8 (copine VIII)
- Mapk8ip2 (mitogen-activated protein kinase 8 interacting protein 2)
- Fmnl1 (formin-like 1)
- Sorbs2 (sorbin and SH3 domain containing 2)
- Hs6st3 (heparan sulfate 6-O-sulfotransferase 3)
- Slc35a2 (solute carrier family 35 (UDP-galactose transporter), member A2)
- Acot10 (acyl-CoA thioesterase 10)
- Kank1 (KN motif and ankyrin repeat domains 1)
- Thop1 (thimet oligopeptidase 1)
- Sptan1 (spectrin alpha, non-erythrocytic 1)
- Sart3 (squamous cell carcinoma antigen recognized by T cells 3)
- Chmp4c (charged multivesicular body protein 4C)
- Srebf2 (sterol regulatory element binding factor 2)
- Prim2 (DNA primase, p58 subunit)
- Ablim1 (actin-binding LIM protein 1)
- Pld3 (phospholipase D family member 3)
- Eno4 (enolase 4)
- Otx1 (orthodenticle homeobox 1)
- Exd2 (exonuclease 3'-5' domain containing 2)
- Nrxn2 (neurexin II)
- Asb6 (ankyrin repeat and SOCS box-containing 6)
- Fen1 (flap structure specific endonuclease 1)
- Sptbn2 (spectrin beta, non-erythrocytic 2)
- Exph5 (exophilin 5)
- Matn2 (matrilin 2)
- Camta2 (calmodulin binding transcription activator 2)
- Cdk5rap1 (CDK5 regulatory subunit associated protein 1)
- Cndp2 (CNDP dipeptidase 2)
- Cnr1 (cannabinoid receptor 1)
- Dnaaf5 (dynein, axonemal assembly factor 5)
- Adgrl1 (adhesion G protein-coupled receptor L1)
- Hdac4 (histone deacetylase 4)
- Ufsp1 (UFM1-specific peptidase 1)
- Plekha7 (pleckstrin homology domain containing A7)
- Aloxe3 (arachidonate lipoxygenase 3)
- Slc27a4 (solute carrier family 27 (fatty acid transporter), member 4)
- Pxn (paxillin)
- Kdm8 (lysine (K)-specific demethylase 8)
- Tfcp2l1 (transcription factor CP2-like 1)
- Rnf26 (ring finger protein 26)
- Ttc19 (tetratricopeptide repeat domain 19)
- Zdhhc14 (zinc finger, DHHC domain containing 14)
- Klhl29 (kelch-like 29)

Study: PMID:32681824
